Organism: Homo sapiens
Source: Harmonizome dataset LINCS L1000 CMAP Signatures of Differentially Expressed Genes for Small Molecules
Set type: small molecule perturbation
Association: gene-small molecule associations by differential expression of gene following small molecule perturbation
Measurement: gene expression by L1000 assay

Increased expression (18):
- ANKRD10 (ankyrin repeat domain 10)
- ANO1 (anoctamin 1)
- BASP1 (brain abundant membrane attached signal protein 1)
- CDKN1C (cyclin dependent kinase inhibitor 1C)
- CYP1B1 (cytochrome P450 family 1 subfamily B member 1)
- FGFR2 (fibroblast growth factor receptor 2)
- GOLGA8A (golgin A8 family member A)
- GOLGA8B (golgin A8 family member B)
- GOLM1 (golgi membrane protein 1)
- HLA-DQA1 (major histocompatibility complex, class II, DQ alpha 1)
- IRS2 (insulin receptor substrate 2)
- LITAF (lipopolysaccharide induced TNF factor)
- MSLN (mesothelin)
- RFX5 (regulatory factor X5)
- TBL1XR1 (TBL1X/Y related 1)
- TNFSF10 (TNF superfamily member 10)
- TNNT1 (troponin T1, slow skeletal type)
- TRIM2 (tripartite motif containing 2)

Decreased expression (12):
- 1060P11.3
- AHNAK2 (AHNAK nucleoprotein 2)
- CDV3 (CDV3 homolog)
- DAPK1 (death associated protein kinase 1)
- DHRS2 (dehydrogenase/reductase 2)
- FABP5 (fatty acid binding protein 5)
- FASTKD5 (FASTK mitochondrial RNA regulator 5)
- FGFR3 (fibroblast growth factor receptor 3)
- IGL (immunoglobulin lambda locus)
- ITGA4 (integrin subunit alpha 4)
- SIRT3 (sirtuin 3)
- UPP1 (uridine phosphorylase 1)

Gene set: BRD-K02950022_BMS 299897_VCAP_24.0_h_10.0_um
